Organism: Homo sapiens
Source: Enrichr library LINCS L1000 Chem Pert
Set type: genes differentially expressed after treatment with a drug or compound
Resource: https://clue.io/

Up-regulated or higher (57):
C1QB, ZNF329, BBS4, ERLIN1, FBXO9, ATOX1, ATF1, PIP4K2C, NOS3, FRMPD1, PROM1, AHNAK, ADARB1, HNRNPH3, CDHR1, SYK, ATXN10, BMP3, IL16, CEP72, AKT1, APEH, APOE, ABCF3, ALDH3A1,
CNMD, DNAI2, ABCA4, ACSF2, CDH3, UBAP2L, PPFIBP1, LIMCH1, SMYD3, LOC220594, DBH, RAP1GAP, HOXA11, JAK1, ACTG1, TNFAIP8, KCNMA1, CTRB2, CDKN2D, BAZ2A, VAV3, ABCD3, ADD3, EPHX2, SMC1A,
ADH5, ATP6V1E1, GRK6, SNCA, PTK2B, AAK1, CLDN7

Down-regulated or lower (13):
- ADGRB3 (adhesion G protein-coupled receptor B3)
- BABAM2 (BRISC and BRCA1 A complex member 2)
- CD84 (CD84 molecule)
- CNTFR (ciliary neurotrophic factor receptor)
- CREBBP (CREB binding lysine acetyltransferase)
- FXYD5 (FXYD domain containing ion transport regulator 5)
- KCNB2 (potassium voltage-gated channel subfamily B member 2)
- MAMLD1 (mastermind like domain containing 1)
- MAPKAPK2 (MAPK activated protein kinase 2)
- OGT (O-linked N-acetylglucosamine (GlcNAc) transferase)
- RAI14 (retinoic acid induced 14)
- TERF2IP (TERF2 interacting protein)
- ZNF586 (zinc finger protein 586)

Gene set: CPC012 PC3 24H-BRD-K82971429-10.0
